# TRPM5 knockdown 96h PC3

Organism: Homo sapiens
Source: Enrichr library L1000 Kinase and GPCR Perturbations
Set type: genes differentially expressed after knockdown, knockout, mutation or overexpression of the named gene
Resource: https://clue.io/

Up-regulated or higher (300):
BIN3, REG1A, LINC03124, LAT2, TRIM23, HECW1, FOLR2, RNF122, MNS1, FBXW11, DIO3, IGHMBP2, TMSB4Y, GRM7, CD84, SPATA1, OPRM1, LOC100287483, ACRV1, ACOT11, HPS6, DLG2, ARPP19, EDC3, MZT2B,
NFIX, CCL7, MYO15B, AMBRA1, MECP2, CCL27, TJP3, RANBP10, FOXA1, BLCAP, TTTY14, CNOT8, SNAP29, ITIH4, PUF60, SLC66A3, MYO1A, LRFN3, GNA15, RLBP1, ZNF160, RBM4, UBXN2B, JAKMIP2, MRPL35,
SLC39A1, MUC6, SNTG2, MAP3K13, NSUN6, CORO1B, LYZ, ANGEL1, CAPN9, AFF4, GAGE1, TIAM2, HOXD11, CD68, TRPC7, CCL16, MROH9, DRP2, PIK3R2, ST14, FOXC1, WNT6, PHLDA3, GRID2, MOSPD1,
CENPO, ZNF76, INSR, PIDD1, BICRA, GRIA3, KRT36, KIR3DL3, RCAN3, ATP5MG, PHF10, DIAPH2-AS1, ZNF287, GRPEL1, AMH, TSGA10, SAP30L-AS1, SI, KCTD14, ARHGAP26, SLC6A2, CBLB, PNRC1, IL5, RUVBL1,
PCDH8, KDM7A, ZNF639, SIRT1, BTBD8, AP4M1, KCNV1, CARD10, TRIP11, MAP1LC3B, KATNBL1, CALY, ITPKC, MUC1, XIAP, LOC100507424, CFAP46, PARK7, RALY, DYM, HES1, CDK5RAP1, MYOZ1, IER3, GNG13,
ELL, ETV2, SSX3, CDK20, HDLBP, RNF32, CRIP1, BMP3, IGFBP3, SIGLEC6, NEURL1, OR11A1, CD209, GPRC5D, OCLN, DRC11, KLF5, ZFP36, MAP2K5, GABRA2, PLA2G10, GNAO1, PCDHA6, CAMTA2, MRPL41,
RGS14, KHNYN, SIRT5, AAR2, BHLHE40, ABCC6, RARS2, C19orf73, COL9A2, DSCC1, PRKCE, ADISSP, CTSD, CNKSR2, TRDMT1, NUDT13, IGHA1, NEK11, GABRQ, ACR, DKFZP434A062, SNHG3, PPARD, ACSS3, PRR14L,
CCDC69, ELMO3, ELOA2, NXPH3, ANXA9, APOBEC1, ZFHX2, SERPINA5, MEGF6, APC, SPINK4, ABHD6, TNPO3, PCDHGA10, MPIG6B, SNX16, TKFC, UBR2, PLCH1, ZC3H11A, TMEFF1, SLC20A2, GPR135, EP300, RARB,
VIP, PIGV, HDAC11, STIL, TAX1BP1, C11orf71, FGF20, ASTN1, ZFY, SLC9A3, SPARC, TRAF3IP2, TTTY2, HGSNAT, N4BP2L2-IT2, RANBP9, GTPBP2, CD4, AHR, PDHA2, CHN2, TSC22D1, GRM8, GBX1, VPS26A,
KLHL36, XKR8, TAS2R1, CBX8, ITGB1, CROT, CIC, NBR1, DOCK9, ZNF207, SAP18, BTBD18, MTMR3, LINC00652, NCOA3, ZBED1, SAG, NPHP1, KRTAP2-4, PDPR, NIPAL2, TCEA1, NOX3, GAD2, UBE2G1,
NUDT18, MOCOS, PRRG2, ATP2B3, MAT2B, ASB7, H2BC13, VAV3, ERCC2, TRMT9B, ZNF688, ALOX15, ADAM18, MBNL3, EMSY, DCC, PIEZO1, TEF, FOXJ1, IBA57, TIMP2, PRR15L, ADRB3, UFSP2, IFT27,
TBR1, GRM1, ABCD2, HTR3B, CADPS, ASS1, CDH9, PRAMEF10, KCNK12, CES1, RBM26, TCP1, PPP2R3B, LILRB2, RGL1, ATP5IF1, CLCN7, TESK2, FOSL2, CYLC2, TMPRSS15, OR7C1, ADGRG2, TLL2, PITPNM1

Down-regulated or lower (300):
LBX1, AKR1B1, BNC2, P3H2, CHPT1, MTNR1B, SIM1, HCFC1, JPH2, AGFG2, ALDH3B2, EEF2KMT, RAD51C, SYT13, SIRPG, KCNC3, TP53BP1, GPATCH2, COA4, RPLP1, VPS45, RPL6, FSHB, XCR1, MFF,
SLC22A2, ZP2, BCL2, SLC17A1, NOL12, MED20, TDRD1, FAM162A, RPA1, CHRD, RNF7, SKA1, TNP2, TIMM9, QRICH1, USP21, LOC100294145, MAP1LC3C, CCL17, CADM4, RASA3, DPH5, DEDD, ROM1, ILK,
HTR4, SYNGR1, GDNF, PPM1F, SEC23B, SMARCA5, FUBP1, ZFP64, MCCC1, SLC22A17, GSTM2, FXN, DHRS1, MAFK, SRPX2, AVP, NUP160, NQO2, CENPN, PHKB, TBX5, LSS, SORT1, VPS54, RPS12,
SOX14, DCAF17, HTR7P1, PDSS2, MRPS31, CRYBB2, MON2, PAX1, JMJD6, ZNF174, ZNF764, H2AZ2, PPIL2, RANBP17, RAD51, ITGB5, DNAJC9, RERE, PPM1B, ANKFY1, MAPKAPK3, BUB1, RNF138, MRPS2, LRRC3,
KIAA0319, MAP3K12, EEF1E1, DIO2, ABCB8, AQP6, SCNN1D, GHRHR, ASMT, BID, SRSF5, GGA2, TMEM50A, MPHOSPH9, RB1, THPO, TAS2R7, SLC22A11, CD40LG, DCAF15, LOC100129250, IL9, TM2D1, UBA3, CCDC134,
KCNA4, ABCC4, ROBO4, AOC4P, OSTM1, ATP5MC2, RASSF8, POMT2, DCAF4, JMJD7, SLC4A7, COL4A1, KPNA4, SEMG2, CRKL, FAM120C, PRPF38B, MINDY1, RPL32, ZIC4, ARID3B, SDHB, EPB41L2, CST8, SLIT3,
GLRA1, HEATR3, SMCHD1, NIN, ELAC2, PKD2L1, LIMS2, PMS2P1, RASA1, RTN4, HERC1, POLR1C, ZNF771, SLC7A2, MAP2K1, CRTAP, SBNO1, DAG1, IFNG, FCHSD2, B4GALT7, FGF7, MLL4, ANAPC13, BRIP1,
FGF23, OSTF1, CLCNKB, FOXN1, TMED10, KRT38, NAA16, NOS1AP, CBX3, GLI2, AFF3, MYT1, NPY6RP, PTPA, GABRG3, QSER1, OR52A1, SETD4, RPLP0, CPNE7, TRBV10-2, RMC1, NCOR2, IRAK3, ATP6AP2,
XPA, HTN1, AURKA, TAS2R8, COG2, RRP9, VARS1, CLN3, NAA15, SLC39A2, ACP1, WNT3, PLXNB1, REM1, GNRH2, TIMM17A, LDHB, FAM20B, AFDN, TRBC2, HSPA8, POLR3F, JAK3, SKIC8, SEC24D,
GJA8, UBE3C, SMG7-AS1, NCBP1, CPSF4, IL4, EVC, FTCD, SVEP1, EXOG, NPEPL1, RNF38, CCDC28B, ARL6IP5, SLC25A42, SPAG11A, MCM3, TBL1Y, SFPQ, TXN2, OR1F2P, KIR2DS1, IL36G, MICU1, COX4I1,
UBR5, ASB1, ZDHHC6, PCDHB1, EYA3, NTF3, TJP1, RMI1, OCM2, SACM1L, ANP32B, NRXN3, ZBTB7C, LINC02249, THOC7, GTF3C4, SLC9A5, ATN1, CDK4, SHCBP1, F5, CDC27, NRIP3, CHRNE, GABRA3,
ATP2C1, PTPN1, SIDT1, TNFSF18, SPATA31C2, ATP6V0A2, ITGAE, RPS14, KIAA0040, KIF17, LINC00474, CD180, HCFC2, EMC1, ZNF79, NRTN, PSD, NTN3, CDC6, CLDN14, WDR76, TAB2, CYP2A7P1, TTTY15, FH
